# MGS439 Human left ventricle idiopathic cardiomyopathy v healthy GSE1145

Organism: Homo sapiens
Source: Enrichr library SysMyo Muscle Gene Sets
Set type: genes differentially expressed in disease samples or models against controls
Resource: http://sys-myo.rhcloud.com/

Up-regulated or higher (61):
PCYOX1L, RP1-151F17.2, ATP5IF1, ASPA, THAP6, THYN1, PENK, HNRNPL, LRRC17, ECM2, IMMP1L, ANTXR1, CFAP263, CEBPZOS, LUM, MED18, CETN3, KCNAB1, OSER1-DT, ANAPC10, CPT2, SCN2B, DNAJC19P9, NIFK-AS1, RP11-700N1.1,
OGN, SENP8, AMZ2P1, ZCRB1, COA5, MAFG, MIMS2, GLT8D2, STX17-AS1, MGC16275, FRZB, PURA, SLC14A1, IFI44L, NSMCE1, ARRDC3, SMOC2, ARV1, CISD1, ZNF14, RP11-285J16.1, CACNA2D2, POLK, FNDC1, ANOS1,
BMP4, PTN, DMAC1, CARINH, MME, CHMP5, RNF170, IFTAP, OMD, RP11-410L14.2, RP11-5C23.1

Study: GSE1145
